Organism: Homo sapiens
Source: Harmonizome dataset Tahoe Therapeutics Tahoe 100M Perturbation Atlas
Set type: drug perturbation
Association: gene-drug perturbation associations by differential expression of gene following drug perturbation
Measurement: gene expression by RNA-seq

Increased expression (100):
STC1, GAPDH, VIM, FAM13A, ELL2, FN1, NDRG1, SERPINE1, SPAG9, MYH9, PABPC1, CALU, SOD2, ADM, CD44, ARHGAP21, GOLGA4, INHBA, ITGB1, NAMPT, HSP90AB1, ZNF292, MDM2, FNDC3B, ATP13A3,
SLC2A3, P4HA1, FTH1, MT2A, ANXA2, HIPK2, ERO1A, EEF2, TM4SF1, SPTBN1, ATP2B1, TRIO, REV3L, B2M, NUP58, ENO1, BHLHE40, KDM3A, USP3, UBR5, OGA, TMSB4X, P4HB, TOP2A, ARRDC3,
RBPJ, ANKRD28, CDC27, PDE4D, CALR, RUNX1, LCORL, COL4A1, SRGN, COPA, ITGA2, GBE1, NAV2, LOX, COL4A2, MXI1, YBX1, RAB8B, SGIP1, AP3B1, SUCO, SLC6A6, HELZ, ALCAM, NBAS,
NPM1, LGALS1, TNKS, LOC112694756, EIF4G2, SETD5, RTN4, YBX3, CLINT1, ETS1, ARL6IP1, NUCKS1, EEF1A1, RNMT, WDFY1, SEC31A, UGCG, UBA6, ADAM9, TFPI, SEC24D, PLOD2, PJA2, HSP90B1, HMGB2

Decreased expression (100):
NALF1, PRKG1, COL1A1, ADAMTS6, HMGA2, PAPPA, PDE3A, ADAMTS12, ADGRB3, COL1A2, COL6A1, MYO10, VCL, AKAP12, TMSB10, OXR1, COL6A3, COL6A2, NAV1, ASPH, GLIS3, CDH13, FRMD4A, KIAA1549L, PRRX1,
EGFR, PITPNC1, SEMA5A, FBN1, INTS6, IMMP2L, MAML3, SAMD3, EXT1, AGAP1, ABI3BP, CLMP, TIMP2, ZSWIM6, DIAPH2, NCKAP5, TPT1, EFCAB13, PDLIM5, CEMIP, SLC8A1, TMEM158, ARHGAP22, RAI14, CDK6,
CUX1, GREM1, TIMP1, DGKI, ACTG1, NREP, ROBO2, SYNE1, SPARC, RPL31, MMP1, PSD3, IGF2, KCNMA1, RAD51B, PRSS23, COL5A1, SLIT2, AEBP2, ENO2, VCAN, TTC23L, EMP1, FRMPD4, WNT2B,
MAGI2, PLCB1, HLA-B, EGR1, CCND1, DTNA, SUPT3H, CCDC102B, AFF3, CCDC91, ITPR1, LYST, IPO9, MICAL2, BRIP1, FTL, CA12, SRGAP1, ATG7, UBE2E2, SLCO1C1, TGFBI, ZBTB20, COL3A1, MYO1E

Gene list: Rucaparib (phosphate)_hTERT-HPNE
Rucaparib (phosphate) perturbation in hTERT-HPNE cell line (Tahoe Therapeutics)
